Organism: Rattus norvegicus
Source: Enrichr library DrugMatrix
Set type: genes differentially expressed in rat or human cells and tissues after a compound
Resource: https://ntp.niehs.nih.gov/drugmatrix/

Up-regulated or higher (275):
A2m, Abhd17c, Acly, Acox1, Acss2, Acta2, Adamts1, Adtrp, Agt, Ahcy, Akap4, Alb, Ang, Apcs, Apoa1, Apoa2, Apoa5, Arl8b, As3mt, Asgr1, Aspg, Tat, Atf3, Atp1b1, Atp5mf,
Avpr1a, Bag3, Btg2, C2, C4bpa, C4bpb, Cavin3, Ccl6, Ccng1, Cdc50a, Cdkn1a, Cdv3l1, Cebpd, Cela1, Cfap20, Chac1, Chka, Chmp5, Cisd1, Clec4f, Cltc, Clu, Col4a1, Comt, Cp,
Cpq, Creg1, Cstb, Cth, Ctsl, Cxcl1, Cyp2c11, Cyp2c22, Cyp2c6, Cyp3a23-3a1, Cyp51, Cyp7a1, Ddx27, Decr1, Degs1, Depp1, Dnajb9, Dnajc3, Dohh, Dpys, Dusp11, Eef1b2, Ehhadh, Eif3g, Eif5,
Emc3, Enc1, Enpp3, Ets2, Fads1, Fasn, Fbp1, Fetub, Fgb, Fmo3, Fmo5, Fos, G6pc1, Gadd45a, Gc, Gck, Gk, Glul, Gnmt, Got2, Grpel1, Gsta2, Gstm1, Gys2, H1f0,
Hacl1, Havcr1, Herpud1, HIAT1, Hmgcr, Hmgcs1, Hmox1, Hnrnpk, HSD3B, Hsd3b7, Hspa5, Hspa8, Hspb8, Hspe1, Icam1, Idi1, Ifrd1, Igfbp2, Il6r, Itih4, Ivns1abp, Junb, Khk, Klf6, Klkb1,
Lamp2, Ldhal1, LOC679725, Lrp11, Lurap1l, Manf, Mat1a, Mbl1, Mfsd2a, Minpp1, Mrps35, Msmo1, Mtarc1, Mtss1, Mvd, Myh9, Ndfip1, Nedd4l, Nifk, Ninj1, Nme1, Nop58, Npm1, Nr1i2, Nudt4,
Nupr1, Orm1, Os9, Osbpl9, P4hb, Pah, Park7, Parp16, Pcsk6, Pdia5, Pdk1, Pdk4, Pdlim1, Pecr, Pemt, Per1, Pfkfb1, Pgrmc1, Pigr, Pkp2, Plekha1, Plpp2, Pmvk, Pnpla2, Pnrc1,
Ppcs, Ppp1r3c, Ppp2ca, Prelid1, Psmb7, Psmd2, Pttg1ip, Pxmp2, Pxmp4, Rab17, Rab5if, Rapgef5, Rbbp7, Rcl1, Rdh7, Retreg1, RGD1309362, RGD1563521, RGD1565157, Rgs2, Rnase4, Rnaset2, Rpl10, Rpl12, Rpl32,
Rpl6, Rps11, Rps17, Rps19, Rps20, Rps6, Rpsa, Rraga, Rrbp1, Rsl1d1, S100a9, Sar1b, Sc5d, Sdcbp, Sdf2l1, Sds, Sec22b, Selenop, Serp1, Serpina10, Serpina11, Serpina3c, Serpina3n, Shmt2, Slc10a1,
Slc20a1, Slc25a25, Slc27a2, Slc2a2, Slc37a4, Slc38a2, Slc38a3, Slc3a2, Slc6a13, Slco2b1, Smim14, Snx5, Srd5a1, Srsf11, Srxn1, Stat3, Sult1a1, Tarbp2, Tfrc, Timm13, Timm8a1, Tm4sf4, Tmem14c, Tmem176a, Tmem205,
Tmem256, Tnfrsf12a, Tnfrsf1a, Tpm4, Tprg1l, Trak2, Tsc22d1, Tsc22d3, Tsku, Txndc15, Uba2, Ube2b, Ube2g2, Ubl3, UGT1A6, Ugt2b15, Vdac3, Vkorc1, Vmp1, Wdr12, Ywhah, Zc3h15-ps3, Zfp189, Zfp354a, Zfp36

Down-regulated or lower (325):
Rpl10a, Usp3, Gdi2, Otc, Cpb2, Tpt1, Maob, Entpd4, Cyp2a2, Tmed2, Cdip1, Ei24, Cideb, Mrps23, Rcbtb2, Cxxc5, Egln1, Naxe, Akr1d1, Pyroxd2, Pbld1, Amacr, Uox, Snrnp27, Psmg1,
Dnajc15, Eci3, Hp, Atp5mc1, Ndufb5, Ibsp, Galnt11, Baat, Rbp1, Pdia3, Gucy1b2, Ndufs7, Nfe2l2, Rarres2, Tacr1, Cyp3a18, Dars1, Rab29, Msl2, Ube2r2, Abcb6, Sdf4, Pgap6, Ugp2, Apoe,
Atp5mc3, Ptcd3, Nptxr, Lamtor2, Fmo1, Pon1, Zfhx4, Ftcd, Hsd17b2, Cdo1, Perp, Scn4a, Psma1, Arg1, Ssna1, Ctdsp1, Trappc1, Hao2, C13h1orf115, Cyp4f6, Bckdhb, Spcs3, Sult1e1, Slpi, Pkig,
Helz2, Btbd2, Acadm, Prodh2, C18h18orf32, Tmed7, Rmnd5a, Urah, Ak3, Cpt1a, RGD1561181, Dab2ip, Marchf6, Sert1, St3gal6, Ttn, Ces1c, Lias, Cops4, Pgk1, Polr2i, Adora3, Acaa2, Mgst1, Ghdc,
Dio1, Cfi, Fbxo9, Xpo7, Urod, Cert1, Yipf1, Spp2, Apoc1, Adi1, Akr1a1, Ndufa3, Pmpca, Plpp3, Ca5a, Prdx2, Ostf1, Lamp1, Plau, Slc19a2, Atp5mc2, Sypl1, Haao, Thada, Hmga2,
Churc1, Cxcl12, Gbe1, Ca3, Sult2a1, Rpl39, Adra2b, Azgp1, Ankrd46, Ip6k1, Ccdc126, Stac3, Rbpms2, Cyp2e1, Abcb11, Hrg, Mpc1, Fabp7, Copa, Stbd1, C9, Pitpnb, Lcat, Dhrs3, Rpl18,
Inhbe, Pts, Map2k5, Calm3, Isca2, Dnpep, Nudt16l1, Nsdhl, Nlgn2, Itm2c, Mrps12, Grhpr, Banf1, Ptpn21, R3hdm2, Ephx2, Nedd4, Nme3, Zfp36l1, Mdh2, Osgin1, Trap1, Ubl4a, Cd74, Dgat2,
Nnt, Kank1, Furin, Ddx1, Ddx6, Agxt2, Carhsp1, Mrps31, Ammecr1l, Txn1, C1h19orf12, C1qbp, Polr2g, Stt3b, LOC685548, Acox2, Cdc42, Bri3, Smad5, Srrm2, Tubb4b, Phb2, Pnp, Slc25a30, Alad,
Acaa1b, Tmpo, Cyp2f4, Znrf1, Pck1, Cycs, RT1-Da, Insig2, Faap24, Swi5, Sub1, Capn15, Diaph1, Jade1, Ufsp2, Dusp7, Dmac1, Cdh1, Popdc2, Rab3ip, Papss2, C3, Uso1, Numb, LOC120101643,
Dnase1l3, Prkd3, Slc25a3, Kynu, Psmb3, Btbd1, Atp5pb, Gsta3, Hadh, Gnpnat1, Arap1, Vegfa, Emc2, Rida, Mif, Abcc6, Akr7a3, Nit1, Id3, Txnip, Snrpel1, Prph, Mrpl15, Copz1, Wfdc2,
Xylb, Echs1, Sdhb, Hacd2, Pgam1, Col18a1, Rnf10, Pabir1, Snx3, Klc4, Lrp1, Fem1b, Hnrnpm, Fth1, Mrps5, Tmed10, Adh1c, Lhpp, Fabp1, Ddc, Nr1h3, Itih3, Uqcrc2, Smpd1, Amfr,
Esd, Selenow, Tmbim6, Dynlt3, Dpyd, Serpina3m, Btf3, Clp1, Slc22a18, Cpne8, Notch2, Wdr11, Tmem50a, Msrb1, Mrps24, Ccdc47, Itpa, Serping1, Cops9, Optn, Tst, Stat2, Ldha, Sparc, Ndufa10l1,
Unc5a, Pcf11, Gamt, Med1, Tdrd7, Mcee, Aadac, Selenbp1, Mmp2, Hspb3, G0s2, Acad8, Sptbn1, Rab38, Ndufb8, Ugdh, Tram1, Cisd3, Nipsnap3a, Rps3a, Acadl, Csad, Rab11a, Glod5, Ppa1

Set: Venlafaxine-320 mg/kg in Water-Rat-Liver-3d
